Organism: Homo sapiens
Source: Harmonizome dataset Carcinogenome Chemical Perturbation Carcinogenicity Signatures
Set type: small molecule perturbation
Association: gene-small molecule perturbation associations by differential expression of gene following small molecule perturbation
Measurement: gene expression by L1000 assay

Increased expression (14):
- ADO (2-aminoethanethiol dioxygenase)
- PRKCQ (protein kinase C theta)
- CIAO3 (cytosolic iron-sulfur assembly component 3)
- SGCB (sarcoglycan beta)
- MCPH1 (microcephalin 1)
- S1PR4 (sphingosine-1-phosphate receptor 4)
- ELAC2 (elaC ribonuclease Z 2)
- ANTKMT (adenine nucleotide translocase lysine methyltransferase)
- NRBF2 (nuclear receptor binding factor 2)
- PCM1 (pericentriolar material 1)
- GFI1 (growth factor independent 1 transcriptional repressor)
- ATP9B (ATPase phospholipid transporting 9B)
- TTI2 (TELO2 interacting protein 2)
- MRPS15 (mitochondrial ribosomal protein S15)

Decreased expression (10):
- PLK2 (polo like kinase 2)
- PSMD10 (proteasome 26S subunit, non-ATPase 10)
- CHMP4B (charged multivesicular body protein 4B)
- SMARCD2 (SWI/SNF related BAF chromatin remodeling complex subunit D2)
- KRT7 (keratin 7)
- CSRP2 (cysteine and glycine rich protein 2)
- SLC25A13 (solute carrier family 25 member 13)
- FAM131A (family with sequence similarity 131 member A)
- ATP11B (ATPase phospholipid transporting 11B (putative))
- PSMD14 (proteasome 26S subunit, non-ATPase 14)

Gene list: CRCGN015_MCF10A_48H:O18
5-nitroacenaphthene 10.93 um perturbation at 48 h in MCF10A (Carcinogenome)
